Organism: Rattus norvegicus
Source: Enrichr library DrugMatrix
Set type: genes differentially expressed in rat or human cells and tissues after a compound
Resource: https://ntp.niehs.nih.gov/drugmatrix/

Up-regulated or higher (306):
Fcgrt, Slc2a2, Ap2m1, Mvd, Hspa8, Yrdc, Katnbl1, Psmb7, Trir, Ciapin1, Pgam1, Fmo5, Pgap6, Pyroxd2, Serpina10, Pitpnb, Stap2, Tnf, Rack1, Orm1, Apoa2, Agl, Ugp2, Mtch2, Tram1,
Rrp7a, Kcna2, Havcr1, Npm1, Apoe, Pdia4, Kansl2, Clk4, Hprt1, Cisd1, Ndufb11, Lyve1, Dpys, Selenow, Adh1c, Vps33b, Osbpl9, Pttg1ip, Serpind1, Sc5d, Hsd17b2, Acsm2, RGD1564906, Ccdc47, Acsl4,
Scp2, Furin, Egln1, Itpa, Akr1d1, Fh, Mapk14, Bckdhb, Rai14, Rps6, Hspb8, Unc50, C9, Lamp1, Grhpr, Fabp7, Prdx1, Nsun2, Sult1b1, Aspg, Vps51, C13h1orf115, Mtarc2, Trappc6a, Selenop,
Ahcy, Sec31a, Ppa1, Ppp1cc, Srm, Lamtor1, Cd302, Naxd, Nrbp2, Ammecr1l, Serf2, Ppp3cb, C4bpb, Atp5pb, Rheb, Decr1, Apoc1, Txndc12, Tmed7, Coa5, Tcp1, Dmgdh, Bri3, Hnrnpk, Snrpel1,
Srsf5, Hp, Acox1, Jtb, Creg1, Slc38a3, Pemt, Ppif, Tuba1b, Psmg1, Cfi, Urah, RGD1565889, Stat2, Lcat, Rbm25l1, Pole4, Ces1c, C4bpa, Ubqln1, Gstm1, Gsta3, Arf5, Psmc5, Polr2i, Guk1,
Atp5mc2, Sar1b, Psmd6, Ftcd, Cyp2e1, Ccng1, Slc10a1, Nmnat1, Slc6a13, Bcas2, Rnls, Rab29, Golga7, Naxe, Larp7, Myd88, Slc25a10, Yipf5, Dsp, Tmed9, Cenpi, Cog3, Rps19, Idi1, Spp2,
Tm4sf4, Pon1, Nudt21, Sft2d2, Mpst, Rpl23, Cpn1, Ssna1, Cdc42, Sephs2, S100b, Rab11a, Ppp3r1, Ace, Aldh3a2, Kdelr2, Prodh2, Acaa1b, Sccpdh, Mrfap1, Hal, Mat1a, Esd, Tmed2, Kansl1l,
Rpl39, Macrod1, Hrg, Dhrs1, Gabrr3, Fmo1, Immt, Urod, Copa, Xylb, Haao, Cyp2c6, Lamtor2, Jade1, Xirp1, Ube2z, Hspb3, Psmc1, Adam10, Psma6, Tmem14c, Sds, Use1, Reln, Herpud1,
Etf1, Mrps12, Rbis, Hspe1, Nipsnap1, SULT1C1, Slc37a4, Gsta2, Snrnp25, Tmem97, Inmt, Itih3, Chmp5, Grpel1, Cycs, Trappc13, Tspan12, Klkb1, Serp1, Yme1l1, Cyp7a1, Btf3, Slco1a1, Atp5mc3, Sub1,
Slc25a3, Nherf1, RGD1565157, Erlin1, Cpb2, Hmgcs1, Itih4, Wfdc2, Asic3, Abhd14b, Bzw1, Alb, Pdia5, Comt, Ppp2r1b, Ghdc, Shmt2, Fam98a, Afg3l2, Echs1, Csde1, Thada, Ung, Stat3, Rnf10,
Degs1, Hpn, Timm13, Fkbp1a, Vps29, Apcs, Mrps5, C1h11orf58, P4hb, Adi1, Ndufa5, Cdo1, Dynll1, Camk1, Eif4g2, Psmd11, Pcsk6, Fth1, A2m, Tat, Ubl4a, Cfap161, Gnmt, Ephx2, Eif5,
Msmo1, Stbd1, Cept1, Hnrnpm, Emc2, Bet1, Pbld1, Emc10, Canx, Ufsp2, Gdi2, Uox, Ube2r2, C1qbp, Slc27a2, Swi5, Stard10, Gars1, F5, Sec11a, Snx3, Slc40a1, Cpne8, Timm23, Nedd8,
Ugt2b15, Cldn3, Ctsc, Pmpca, Sf3b2

Down-regulated or lower (294):
Osgin1, Mgat3, Gamt, Slpi, Acadl, Abcc6, Copz1, Hao2, Psmb10, Mrpl30, Dnajc3, Mgst1, Pklr, Ldhal1, Ran, Adora3, Cavin3, Cdc50a, Aadac, Dapk1, C3, Serpina3m, Arap1, Crem, Ndufb5,
Fabp1, Enpp3, Rbp1, Pck1, Gbe1, LOC366772, Acadm, Stat1, Ybx3, Fam120a, Mst1, Sult2a1, Dab2ip, Cbs, Rida, Depp1, Isca2, Nr1h4, Khk, LOC120101643, Rpl10a, Rpl6, Ephx1, Cxcl12, Cyp3a18,
Atp6v0b, Aadat, Mpc1, Cox7b, Cxcl9, Atp5mf, Rps11, Yipf1, C1qb, Tmem135, Alas2, Rps17, Tacr1, Gk, Nlgn2, Qki, Clta, Scarb1, Rpl29, Ly86, Os9, Nt5e, Cyp2a2, Hmga2, Atp5f1a,
Nubp1, Stac3, Slc25a30, Ier2, RT1-DMb, Gabarap, Pnrc1, Taldo1, Serpina3n, Park7, Smad5, Ddc, Rps3a, HSD3B, Atp5mc1, Eef1b2, LOC100910973, Sdhd, Sumo3, Cyp51, Serpina3c, Napa, Tmed10, Tspan31, Ndufs2,
Adhfe1, Egfr, Rpl12, Fgb, Tmem214, Ethe1, Lrp1, Etfb, Zfp36, Plac8, Lrp6, Cd74, Gck, Tars1, Apoa1, Papolb, Prph, Chst10, Cideb, Sult1a1, Slc22a1, Stmn1, Bach1, Ldha, Abcb11,
G0s2, LOC120102456, Ppdpf, Tmem150a, Cyp4f6, Slc22a18, Psme2, Ppp4r3a, Ctss, Ppp1r3c, Fos, Acta2, Atp5po, Aox1, Slc22a7, Timm10, Dcaf4, Rps20, Popdc2, Emc3, Hadh, Papss2, Mxd4, Mmp2, Ccl6,
Eef2, Cela1, Sdhb, Ebpl, Cmbl, Retsat, Lman1, Nptxr, Sdf2l1, Ybx1, Icam1, Churc1, Gnpnat1, Plpp3, Cpq, Cyp2c11, Mgat4b, Pts, Nit1, C1s, Txn1, Pxmp2, Rpl32, Ang, Sert1,
Ube2l6, Sigmar1, Psmd2, Dnase1l3, Cmtr1, Igfbp3, Otc, Ibsp, Cth, Baat, Rnaset2, Vkorc1, Arhgef19, Pfkfb1, Btg2, C1qc, Cyp2f4, Ndufv2, Psmb9, Pc, Cib2, Adra2b, Lypla1, Perp, Son,
Reep6, Mrpl41, Vtn, Hsd17b12, Abat, Rnase4, Nr1h3, Sod1, Ca3, Pxmp4, RT1-Da, Kat2b, Slc25a25, Mif, C2, Cyp2c22, Pecr, Clpx, Fads1, Tmcc2, Sult1e1, LOC690768, Wbp1l, Litaf, Glod5,
Vmp1, Rarres2, Abcc2, Nrep, Gcgr, Insig2, Serping1, Aif1, Kank1, Plaat3, Acat1, Abhd2, Rab5if, Acox2, Zfp36l1, Uqcrh, Septin9, Hspa5, Dgat2, Atf3, Azgp1, Kynu, Bkgd, Cops9, Mcee,
Pabir1, Fads2, Fetub, Csrp1, Mrps35, G6pc1, Avpr1a, Lipc, Inhbe, Amfr, Eci3, Lyz2, Psma2, Dexi, Tyrobp, Acaa2, Pnp, Tob2, Akr7a3, Tsc22d1, Ctsh, Gckr, C1qa, Atp5f1c, Cdh17,
Hsd17b10, Apoa5, Gstt3, Notch2, Rpl10, Cyp1a2, RGD1309362, Csad, Psma5, Id2, Irf2bpl, Ppcs, Psmb4, Timm8a1, As3mt, Crot, Nfe2l2, Pgk1, Map2k5

Gene list: Hydroxyurea-400 mg/kg in Saline-Rat-Liver-5d
